Set: AA-69-TD29_0.1uM
Species: Homo sapiens
Database: Harmonizome dataset NIBR DRUG-seq U2OS MoA Box Gene Expression Profiles
Description: Dose=0.1uM, N-[6-methyl-5-[5-morpholin-4-yl-6-(oxan-4-yloxy)pyridin-3-yl]pyridin-3-yl]-3-(trifluoromethyl)benzamide targeting BRAF, RAF1 (Novartis, 90408826)
Link: https://pubchem.ncbi.nlm.nih.gov/compound/90408826
Set type: drug perturbation
Association: gene-drug perturbation associations by differential expression of gene following drug perturbation
Measurement: gene expression by RNA-seq

Increased expression (33):
BLVRB RPS27 EIF5AL1 CDC20 COX8A TUBB4B SSR4 POLR2I MICA HSPB1 ECI1 LGALS1 EIF3G COX6A1 SNRPD2 GPS1 CPNE2 RPL37A VIM HMGA1 TRMT112 PHPT1 NDUFA11 SNX8 SPCS1
SRMS COX6B1 FKBP2 TM9SF4 SSNA1 GSTP1 OPTN C19orf33

Decreased expression (5):
HNRNPAB, RPL3, VAMP3, RPL12, D2HGDH
